Organism: Homo sapiens
Source: Enrichr library RNAseq Automatic GEO Signatures Human
Set type: genes differentially expressed between conditions of a GEO RNA-seq study

Up-regulated or higher (250):
ABHD13, ABHD4, AC005077.14, AC109486.1, AC125232.1, AC240274.1, AC243734.1, ACADM, ACO1, ADPRM, AK3, ANKHD1, ANKRD40, ANTXR2, ANXA2, AP1S2, APOL4, ARK2N, ARPC4-TTLL3, ARRDC4, ATF6, BACH2, BCL11A, BMI1, BTBD8,
BTG1, C1orf216, C1S, CA11, CALML4, CAV1, CCDC121, CCNG2, CCNY, CDK17, CDKN1B, CDKN2C, CDKN3, CDNF, CENPH, CH17-5A7.1, CHCHD7, CKS2, CNPY4, COA5, COL11A2, COMMD3, CREB5, CRYBB2P1, CTD-2369P2.12,
CTD-3214H19.4, CTTNBP2NL, CXCL12, DCAF13, DDIT3, DLX2, DNAJC1, DOCK9, DUSP10, ECHDC1, EMP3, ERGIC2, ERI1, ERICH1, ETFRF1, FAM177A1, FAM228B, FAM89B, FBXL20, FBXO21, FGF22, FOS, FOXF1, FOXP2, FSAF1,
FTH1, GALM, GALNT10, GEM, GET1, GGACT, GH1, GNG12, GOLGA6L4, GOLGA8R, GOLGA8T, GPRC5A, GRHL3, GSPT1, GTF2H1, GTF2IP4, HAPSTR1, HECA, HIVEP1, HMOX1, HOXC4, HRK, HSD17B11, HUNK, ID4,
IFI30, INA, ING4, INO80B-WBP1, IPO5P1, IQCK, ISG20, KLF10, KLF7, KLF9, LIN7A, LIN7C, LRP5L, LRRC28, LRRC75A, LSM12, LURAP1, LYPLAL1, LZTFL1, MAFB, MAGOHB, MAN1C1, MAP1LC3B, MARK3, MCOLN3,
MCU, MECOM, MED4, METAP1D, MLH3, MORN3, MOSPD1, MRPL22, MTCYBP18, MTMR9, MTX1, NAA20, NBEAP3, NCOA4, NFS1, NOL10, NPIPA3, NPIPA5, NPIPB9, NPIPP1, NR5A2, NUDCD2, NUDT3, NUTM2D, OAF,
OAZ3, ORMDL1, OSTN, PAPSS2, PCMT1, POC1B-GALNT4, POU4F1, PPIL3, PPP2R2A, PPT1, PRIM2, PRPF18, PTP4A2, PTTG1, PWWP3B, RAB21, RAB31, RAB35, RAB9A, RAP1A, RAP1B, RBP1, RBX1, REPS2, RNF103,
RNFT2, RNPC3, RP1-152L7.5, RP11-226E21.4, RP11-309L24.4, RP11-466H18.1, RP11-762I7.5, RP11-793H13.10, RP13-104F24.1, RP5-862P8.2, RPL7P9, RUMY4, SALL1, SAP30, SAT1, SELENOP, SENP3-EIF4A1, SEPTIN14, SHANK1, SLC18A2, SLC25A20, SLC25A40, SLC38A2, SLC39A9, SLU7,
SMAD6, SMIM30, SMTNL2, SOCS7, SPIRE1, SPRY2, SRSF3, SSBP3, SSR1, STIMATE-MUSTN1, SUCLA2, SULT1A4, SYS1-DBNDD2, TBL1XR1, TBX2, TCEAL9, TEN1-CDK3, TFAP2A, THAP12, THAP9, TLK2, TM9SF1, TMC6, TMEM35B, TMEM68,
TMEM81, TMSB4X, TNFSF4, TOR1A, TRIB1, TRIM16, TSC22D1, TSC22D3, TSPAN14, TSPYL3, TTC38, UBE2E3, UBL3, UNC5B, UPK3BL1, USP32P1, UST, VAX1, VCPKMT, VMA21, ZC3H7A, ZNF114, ZNF277, ZNG1A, ZSCAN32

Down-regulated or lower (250):
AACS, AARS2, ABHD11, AC023283.1, ADAT3, AKR7A2, AL589743.1, ALDH1A2, ALDH2, ALKBH7, AMH, ANKHD1-EIF4EBP3, APRT, ARFGAP1, ARFRP1, ARSA, ATAD3A, ATP6V1G2-DDX39B, AURKAIP1, AXIN2, B3GALNT2, B3GALT6, BCKDHA, BCL2L2-PABPN1, BLOC1S5-TXNDC5,
BMS1P10, BOP1, BRAT1, BRME1, C19orf25, C1orf159, C1QTNF3-AMACR, C20orf204, CACNA1H, CALCB, CAND2, CAPN15, CARD6, CASKIN1, CCBE1, CCDC71, CCND1, CCNL2, CDC45, CDK3, CELP, CGN, CHKB-CPT1B, CHTF18, CKB,
CLPTM1L, COL18A1, COL19A1, COL2A1, COL6A1, COLEC12, COMTD1, CORO1B, CORO7, CSNK1D, CTB-50L17.10, CTBP1, CTNNB1, CXADR, CXXC1, DACH1, DASS-161H22.6, DBN1, DGCR6L, DKK1, DOCK11, DST, DUS1L, DVL1, EDF1,
EEF1D, EEF2, EHMT1, EME2, ERVMER34-1, ESS2, EXOC7, EXTL3, FAAP100, FAM222A, FARSA, FASTKD4, FBXO31, FBXW5, FKBP8, FNDC10, FSCN1, FZD10, GALNT4, GBX2, GLI4, GNAI1, GOLGA2P7, GOLGA6L9, GPC1,
GPS1, GRK2, H2AX, HNRNPA0, HOXA11, HOXA13, HPS6, HSPA1B, IGLV1-51, INCENP, INF2, INO80E, INTS1, IQSEC1, JMJD8, KLF15, LA16C-306E5.2, LEF1, LHX4, LIG1, LLGL1, LMNB2, LOC102724560, LONP1, LRP3,
LRP5, LRP8, LRRC8C, MAN2B1, MAP2K2, MAPK8IP3, MBLAC1, MCM5, MCRIP2, MID1IP1, MPG, MROH6, MRPL12, MSX1, MSX2, MTA1, MTA2, MUM1, MUTYH, MVD, MYO10, NBAS, NDUFC2-KCTD14, NKD1, NPDC1,
NPHP3-ACAD11, NRP1, NSUN5P1, NUBP2, NUTM2A, P2RY1, PCLO, PDE4D, PFKL, PGGHG, PHLDB2, PIDD1, PIGQ, PIK3R5, PIN1, PLEKHG3, POLD1, POLD2, PPCDC, PRMT1, PTBP1, PTGR3, QPRT, QRFPR, RAB43,
RABL6, RALGDS, RECQL4, RFNG, RHOB, RHPN1, RNF113A, RNF126, RNF43, RP11-108K14.8, RP11-244H3.4, RP11-432B6.3, RP11-435I10.4, RP11-45M22.4, RP11-468E2.1, RP11-577H5.5, RP11-603B24.2, RP11-958N24.1, RPS6KB2, RPUSD1, RRP1, RRP7A, RRP7BP, RTL10, SCAP,
SCRIB, SDC1, SF3A2, SH3GL1, SHMT2, SIDT2, SLC19A1, SLC25A10, SLC25A6, SLC2A8, SLC33A2, SLC38A10, SLC38A12, SLC7A8, SLITRK5, SMIM11, SNAPC4, SNRNP70, SOX13, SP100, SPECC1L-ADORA2A, SREBF1, STAG3, STK25, STRN4,
TBC1D9B, TBX3, TCF7, TMEM132A, TMEM250, TNFRSF19, TONSL, TRMT2A, TRPM6, TSHZ1, TSHZ2, TTYH3, VARS1, WASH6P, WDR24, WNT11, XAB2, XYLB, YDJC, ZBTB42, ZC3H11D, ZC3H3, ZNF503, ZNF620, ZWINT

Gene list: Evolutionarily-Conserved Wnt3 Sp5 Hydra GSE121317 3
Study: GSE121317
